Organism: Homo sapiens
Source: Enrichr library RNAseq Automatic GEO Signatures Human
Set type: genes differentially expressed between conditions of a GEO RNA-seq study

Up-regulated or higher (250):
A2M, ABAT, ABCB4, ABCC2, ADAM23, ADAMTS15, ADAMTSL4, ADD3, AHCYL2, AHNAK2, AIF1L, AKAP6, ALCAM, ALDH3B1, ALDH6A1, ALPK1, ANK3, ARHGAP26, ARHGEF10L, ARHGEF3, ARHGEF37, ARMC9, ATP1B2, ATP2B4, AZGP1,
BMF, BSCL2, C3, CADM1, CAPN3, CAPS, CCN3, CCN5, CD36, CD59, CDH10, CDKN2C, CERS4, CERT1, CFI, CHI3L2, CITED2, COL11A2, COL14A1, COL16A1, COL21A1, COL5A2, COL8A1, COL9A2, CPS1,
CRYL1, CTSK, CUBN, CYP1B1, CYP4V2, DCT, DEPP1, DGLUCY, DKK3, DLEU7, DNAJC1, DUSP22, DYSF, EEIG1, ELF1, ENPP2, ERV3-1, ETS1, FAM78B, FAXDC2, FBN1, FER1L4, FGD4, FGF1, FHDC1,
FLRT1, FOXD3, FREM2, GALNT5, GAREM1, GAS7, GASK1B, GDF11, GLI3, GLIS3, GPNMB, GRAMD2B, GRIK2, GRM8, GTF2IRD2B, H2BC21, H3C6, H4C15, HECW1, HHAT, HMGCR, HPGD, HS6ST3, ID3, IGFBP5,
IL16, INTS4P2, IRF9, ITGA4, JAKMIP2, JUN, KAT2B, KCNJ10, KDR, KIAA1755, KIF13A, KLF9, KLHL3, KSR2, LAMA2, LCTL, LRP1B, LSAMP, LYST, MAF, MAGI2, MAP1B, MAP1LC3C, MCC, MEF2C,
MGAM2, MGP, MINDY1, MITF, MOXD1, MR1, MTUS1, MYLK, MYO15B, MYRF, NAV2, NCALD, NEK9, NR2F1, NR5A2, NREP, OLFML2A, ORAI3, P2RX7, PBXIP1, PCDH10, PCDH7, PCSK2, PCYOX1L, PDE5A,
PGM2L1, PHACTR1, PLB1, PLCD4, PLP1, PLPP3, PMEPA1, PNRC1, PODXL, POU6F2, PPP2R2B, PRELP, PRKCD, PRKD1, PRUNE2, PTPRZ1, PYGL, RAB26, RAB3B, RARB, RASA4, RASGRP3, RASSF4, RHOBTB3, RNF144A,
RNF150, ROBO2, ROM1, ROPN1B, RP11-206P5.2, RP11-295K3.1, RP11-667F9.1, SACK1H, SAMD11, SASH1, SCUBE3, SEMA3C, SEMA4B, SERPINF1, SESN3, SIDT2, SIPA1L2, SLC12A6, SLC12A8, SLC16A4, SLC23A2, SLC25A42, SLC35F1, SLC7A8, SLFN5,
SORBS1, SORBS2, SORT1, SOX2, SOX4, SPP1, SPTBN5, SRGAP3, ST6GALNAC2, STARD13, STAT2, STKLD1, STON1, SULF1, SV2C, SYNC, SYT11, TAOK3, TCTA, TENM3, TGDS, TGFBI, THNSL2, TIMP2, TLCD2,
TMEM178B, TMEM198B, TMPRSS5, TMT1A, TP53I3, TP53INP1, TP53INP2, TRAK1, TRIM9, TRPM3, TRPM8, TTLL3, TUBA1A, TXNIP, VGLL4, VPS13D, VPS39, WBP1L, WIPF2, WIPF3, ZEB2, ZNF536, ZNF608, ZNF773, ZNF862

Down-regulated or lower (250):
ABHD17C, ACSL3, ACTN1, ADAM19, ADAMTS16, ADGRF1, AEN, AK4, AKAP12, ALDH1A3, AMACR, AMIGO2, ANO1, ANXA1, ARNT2, ASAP3, ASF1B, ASNS, BAG3, BAIAP2L1, BLM, BRI3BP, BRIX1, CCDC86, CCN1,
CCND1, CD55, CDC25A, CDC45, CDCA4, CDCA5, CDCA7, CDCP1, CDK2, CEMIP, CEMIP2, CHAF1A, CHSY1, CLSPN, COL13A1, COL4A1, CORO2B, CT45A7, CTDSPL, CTPS1, DCTPP1, DDX11, DKC1, DTL, DUSP6,
E2F1, E2F2, EBNA1BP2, EGR1, EGR3, EPHA2, ERRFI1, ETV4, ETV5, EXO1, EXOSC2, EYA1, FAM107B, FANCA, FARSB, FEN1, FERMT1, FGFRL1, FKBP4, FOSL1, FST, FZD7, GARS1, GART, GEMIN5,
GINS2, GINS4, GMPS, GNE, GNG4, GPR153, GPR3, GPRC5A, GPRIN1, GPT2, GRAMD1B, GRB10, GTPBP4, HASPIN, HES1, HIPK2, HIVEP3, HMGA2, HSPA8, HTR7, IER3, IFNGR2, IGFBP3, IGSF3, IL13RA2,
INHBA, INPP5F, IRS1, ITGA6, ITGA9, ITGB3, ITPRIPL1, KCNN4, KCTD15, KIAA0040, KIF18B, KRT81, LDHA, LDLR, LEF1, LIF, LMNB1, LOXL4, LPL, LRATD2, LRP8, LYAR, MAFF, MANSC1, MCM10,
MCM2, MCM3, MCM4, MCM6, MCM7, MCMBP, MEX3A, MRTO4, MSH6, MTHFD1L, MTHFD2, MYC, MYO19, NASP, NCAPD3, NEDD4L, NES, NETO2, NME1, NOLC1, NOP56, NPAS2, NRCAM, NSUN2, NT5E,
NTM, NUP205, NUP88, OPRD1, ORC1, ORC6, PAICS, PAK1IP1, PAPSS2, PCNA, PDZD2, PFKFB3, PHC2, PKMYT1, PNP, POLD3, POLE, POLR1B, PPP1R14C, PPRC1, PRMT2IP, PRPF4, PUM3, PUS7, PXYLP1,
RAD51, RAD54L, RANBP1, RFWD3, RRM2, SACK1D, SDC1, SDC3, SERPINE2, SFRP1, SH2B3, SHISA2, SHISAL1, SHROOM3, SIRPB1, SLBP, SLC1A1, SLC1A5, SLC20A1, SLC25A15, SLC29A1, SLC37A3, SLC38A1, SLC43A3, SLC7A1,
SLCO4A1, SMAGP, SNRPB2, SOX11, SPATS2L, SPRY1, SPRY2, SPRY4, SSH1, STC2, STX1A, SYTL5, TBC1D4, TBL1X, TCF19, TCOF1, TFAP2C, TFB1M, TGFA, THSD4, TICRR, TIMM8A, TIMP3, TINAGL1, TIPIN,
TLE4, TLR4, TM4SF1, TMX4, TNFRSF10A, TNFRSF12A, TNFRSF21, TRIB2, TRIP13, TYMS, UBASH3B, UBE2C, UBE2F, UCK2, UHRF1, UNG, URB2, UTP4, VAT1L, WDR3, WDR76, WIPF1, ZFP36L2, ZFP42, ZMYND19

Gene set: Characterization Protac Directed Brafv600E GSE148500 5
Study: GSE148500
